Organism: Homo sapiens
Source: Harmonizome dataset Tahoe Therapeutics Tahoe 100M Perturbation Atlas
Set type: drug perturbation
Association: gene-drug perturbation associations by differential expression of gene following drug perturbation
Measurement: gene expression by RNA-seq

Increased expression (100):
B4GALT5, SNTB1, LRCH1, NRIP1, TXNIP, RNF43, IFNGR1, BTBD9, SPRED1, PTBP3, ZMYM2, PAN3, UBR2, RBM26, PARP4, N4BP2L2, PHC3, MAN1A1, MCTP2, ABHD2, SREBF2, PTEN, CPEB4, GPCPD1, UTY,
LRRC1, DSCAM, USP54, NCKAP5, RALGAPA2, UBAC2, SPATS2L, IL20RA, FNDC3A, TMEM62, ZBTB20, OARD1, EHF, MAP3K5, DDX17, MAP3K1, RNF149, MON2, GPBP1L1, SPRED2, CTNND1, RASSF6, DENND4C, PUM2, LRBA,
PHF3, YAP1, ZDHHC20, UBL3, ARHGAP32, ADAM10, HIF1A, KANSL1, CANX, CD46, TENT2, SLC12A2, ARHGEF12, BRWD1, OGA, MBNL2, PCCA, ARGLU1, BICRAL, CDC42SE2, ITCH, SBF2, AVL9, PLS1, AOPEP,
RARS1, MICU2, FHIP1A, EXOC1, SACK1B, AHI1, RNF145, ARHGAP5, PIK3C2A, TMEM51, STEAP2, ABCA5, PDZD8, ATM, KLF3, ESRP1, SREK1, ATP10B, RAD23B, CREB3L2, METTL15, ZNF148, MINDY2, VPS13B, ZNF638

Decreased expression (100):
- LMO7 (LIM domain 7)
- INTS6 (integrator complex subunit 6)
- B2M (beta-2-microglobulin)
- ANXA2 (annexin A2)
- EZR (ezrin)
- TPT1 (tumor protein, translationally-controlled 1)
- RNF213 (ring finger protein 213)
- EGR1 (early growth response 1)
- SQSTM1 (sequestosome 1)
- STAT1 (signal transducer and activator of transcription 1)
- FOS (Fos proto-oncogene, AP-1 transcription factor subunit)
- GAPDH (glyceraldehyde-3-phosphate dehydrogenase)
- RIGI (RNA sensor RIG-I)
- EPSTI1 (epithelial stromal interaction 1)
- PTMA (prothymosin alpha)
- SP100 (SP100 nuclear body protein)
- EXT1 (exostosin glycosyltransferase 1)
- DNAJC15 (DnaJ heat shock protein family (Hsp40) member C15)
- RAB7A (RAB7A, member RAS oncogene family)
- HSPA5 (heat shock protein family A (Hsp70) member 5)
- GCLC (glutamate-cysteine ligase catalytic subunit)
- PERP (p53 apoptosis effector related to PMP22)
- IRF1 (interferon regulatory factor 1)
- GMDS (GDP-mannose 4,6-dehydratase)
- ZSWIM6 (zinc finger SWIM-type containing 6)
- MX1 (MX dynamin like GTPase 1)
- JUN (Jun proto-oncogene, AP-1 transcription factor subunit)
- CYP3A5 (cytochrome P450 family 3 subfamily A member 5)
- PARP14 (poly(ADP-ribose) polymerase family member 14)
- IFI6 (interferon alpha inducible protein 6)
- AREG (amphiregulin)
- LOC102724023 (glutamine amidotransferase class 1 domain containing 3B)
- P4HB (prolyl 4-hydroxylase subunit beta)
- PLSCR2 (phospholipid scramblase 2)
- MX2 (MX dynamin like GTPase 2)
- HLA-B (major histocompatibility complex, class I, B)
- RRBP1 (ribosome binding protein 1)
- LCN2 (lipocalin 2)
- PKM (pyruvate kinase M1/2)
- ENO1 (enolase 1)
- NPSR1 (neuropeptide S receptor 1)
- RSAD2 (radical S-adenosyl methionine domain containing 2)
- XAF1 (XIAP associated factor 1)
- EFNB2 (ephrin B2)
- ACTG1 (actin gamma 1)
- NDRG1 (N-myc downstream regulated 1)
- MCL1 (MCL1 apoptosis regulator, BCL2 family member)
- FOSB (FosB proto-oncogene, AP-1 transcription factor subunit)
- FTL (ferritin light chain)
- STS (steroid sulfatase)
- TMSB10 (thymosin beta 10)
- ANXA1 (annexin A1)
- DDIT3 (DNA damage inducible transcript 3)
- SPDYA (speedy/RINGO cell cycle regulator family member A)
- TNFRSF10B (TNF receptor superfamily member 10b)
- VCL (vinculin)
- HNRNPA2B1 (heterogeneous nuclear ribonucleoprotein A2/B1)
- ARIH1 (ariadne RBR E3 ubiquitin protein ligase 1)
- DDX60 (DExD/H-box helicase 60)
- IFI27 (interferon alpha inducible protein 27)
- DNAJC3 (DnaJ heat shock protein family (Hsp40) member C3)
- RPL35A (ribosomal protein L35a)
- EGLN3 (egl-9 family hypoxia inducible factor 3)
- CXCL8 (C-X-C motif chemokine ligand 8)
- LYZ (lysozyme)
- RPL23 (ribosomal protein L23)
- MUC20 (mucin 20, cell surface associated)
- TSHZ2 (teashirt zinc finger homeobox 2)
- ERN1 (endoplasmic reticulum to nucleus signaling 1)
- IFIT3 (interferon induced protein with tetratricopeptide repeats 3)
- SLC16A3 (solute carrier family 16 member 3)
- TJP1 (tight junction protein 1)
- S100A10 (S100 calcium binding protein A10)
- NABP1 (nucleic acid binding protein 1)
- PABPC1 (poly(A) binding protein cytoplasmic 1)
- HSP90AA1 (heat shock protein 90 alpha family class A member 1)
- PLSCR1 (phospholipid scramblase 1)
- MYO1E (myosin IE)
- VMP1 (vacuole membrane protein 1)
- EPS8 (EGFR pathway substrate 8, signaling adaptor)
- LOC112694756 (uncharaterized LOC112694756)
- MCTP1 (multiple C2 and transmembrane domain containing 1)
- LMNA (lamin A/C)
- LAMA4 (laminin subunit alpha 4)
- ZC3HAV1 (zinc finger CCCH-type containing, antiviral 1)
- S100A6 (S100 calcium binding protein A6)
- TM4SF19 (transmembrane 4 L six family member 19)
- RPL34 (ribosomal protein L34)
- ATP1B1 (ATPase Na+/K+ transporting subunit beta 1)
- CATSPERB (catsper channel auxiliary subunit beta)
- ADM (adrenomedullin)
- OAS2 (2'-5'-oligoadenylate synthetase 2)
- MAML2 (mastermind like transcriptional coactivator 2)
- RPS6 (ribosomal protein S6)
- CYSTM1 (cysteine rich transmembrane module containing 1)
- BLZF1 (basic leucine zipper nuclear factor 1)
- SDCBP (syndecan binding protein)
- IRS2 (insulin receptor substrate 2)
- ITPKC (inositol-trisphosphate 3-kinase C)
- RPLP1 (ribosomal protein lateral stalk subunit P1)

Gene set: Vismodegib_COLO 205
Vismodegib perturbation in COLO 205 cell line (Tahoe Therapeutics)
